LJP005 MCF7 24H-enzastaurin-10
Homo sapiens, Enrichr library LINCS L1000 Chem Pert

Set type: genes differentially expressed after treatment with a drug or compound
Resource: https://clue.io/

Up-regulated or higher (32):
- ACTG2 (actin gamma 2, smooth muscle)
- ATP8A1 (ATPase phospholipid transporting 8A1)
- BAG2 (BAG cochaperone 2)
- CALB1 (calbindin 1)
- CCNB1IP1 (cyclin B1 interacting protein 1)
- DDIT3 (DNA damage inducible transcript 3)
- DDIT4 (DNA damage inducible transcript 4)
- DLK1 (delta like non-canonical Notch ligand 1)
- DOK5 (docking protein 5)
- DPP4 (dipeptidyl peptidase 4)
- EDNRB (endothelin receptor type B)
- GPR183 (G protein-coupled receptor 183)
- HMOX1 (heme oxygenase 1)
- HS3ST2 (heparan sulfate-glucosamine 3-sulfotransferase 2)
- MAF (MAF bZIP transcription factor)
- NEAT1 (nuclear paraspeckle assembly transcript 1)
- NEFL (neurofilament light chain)
- PDE1A (phosphodiesterase 1A)
- PHGDH (phosphoglycerate dehydrogenase)
- PPARD (peroxisome proliferator activated receptor delta)
- QPRT (quinolinate phosphoribosyltransferase)
- RPL31 (ribosomal protein L31)
- SDC2 (syndecan 2)
- SEC22B (SEC22 homolog B, vesicle trafficking protein)
- SERPINA1 (serpin family A member 1)
- SLC7A1 (solute carrier family 7 member 1)
- SLC7A11 (solute carrier family 7 member 11)
- SULT1C2 (sulfotransferase family 1C member 2)
- TARS1 (threonyl-tRNA synthetase 1)
- THSD7A (thrombospondin type 1 domain containing 7A)
- TNC (tenascin C)
- ZNF589 (zinc finger protein 589)

Down-regulated or lower (55):
FBN1, COL5A2, MMP11, CYB561, CCN2, SCGB2A2, CD36, TFAP2B, FSTL1, RRM2, CRISPLD2, CCN1, RARRES2, CCL5, COL8A2, POLR2L, TRIB2, S100A7, LOXL1, COL11A1, PRKAR1A, S100A12, TCF4, AZGP1, LRRC15,
GNAI1, CAV1, RDX, S100A8, ASPN, S100A9, CDH11, TGFB1, KCTD12, TNS3, TNIP1, TBC1D9, TNFSF10, CAVIN1, DAPK1, MYC, DCN, SCGB1D2, SPARC, RAC2, DNAJC12, SFRP4, CNN3, COL10A1, DLC1,
PIP, GAS1, FGFR2, ARHGAP29, G0S2
